Organism: Homo sapiens
Source: Harmonizome dataset Carcinogenome Chemical Perturbation Carcinogenicity Signatures
Set type: small molecule perturbation
Association: gene-small molecule perturbation associations by differential expression of gene following small molecule perturbation
Measurement: gene expression by L1000 assay

Increased expression (401):
CDPF1, GNAI1, INPP1, POLD4, TRIB1, RALB, FHL2, FSTL3, ABHD4, DDB2, PHLDA3, CHIC2, MICALL1, DRAP1, BDH1, IER3, FDXR, REXO2, NUDT9, TP53I3, MAPK13, TIGAR, H2BC21, HEBP1, FASN,
SKIC2, DUSP6, HECTD3, CCDC86, EPHA2, ZMAT3, SERPINE1, TMUB2, VAT1, ACOT9, FOSL1, BLCAP, EPS8L2, DUSP14, XPC, LRP10, FAT1, PINK1, DNAJB2, MVP, TUBB6, TNFRSF21, ASCC3, GSDME, LTBR,
ATP6V0E1, SQSTM1, ITPKC, TNFRSF12A, LRPAP1, SOX4, CHMP6, RALGDS, FURIN, SYNGR3, AEN, LOC102724023, CCDC90B, CYTH1, TRIP12, UBAP1, STAMBP, KIFBP, RAB9A, GPC1, MARCHF5, SNX11, MDM2, KIFC3, RHOC,
ABCB6, DNASE1L1, TMBIM1, CTF1, RAP1GAP, PACSIN3, SCRN1, BATF, P4HA2, RPS6KA1, BECN1, S100A3, MAPKBP1, DNAJB1, MYH9, TWF2, NAV2, ZNF79, ORMDL2, TUBG2, HSPA4L, CDA, OXCT2, YIPF3, MICAL1,
PXDC1, GABARAPL1, ARL6IP5, TXNRD1, AVPI1, ITGAV, BCAR3, PARP3, BBC3, TUT7, TRIM8, STOM, OSGIN1, SIRT7, TRIP4, ATOSB, ULK1, IL4R, CARD10, COQ10B, TERF2IP, CDIP1, INPPL1, CALCOCO1, CCDC92,
CIDEC, FAM50A, SQOR, GIPC1, FOSB, IGF2R, FXR2, RABGGTA, PLK3, RPS27L, CTNNAL1, LIF, CNPPD1, SPATA20, WBP1L, SLC12A9, EIF2B2, TAX1BP3, BCL10, TFE3, ABCC10, SPSB1, LOC127933115, S100A6, IL32,
LAP3, HIGD1A, AMPD2, MRPL33, PSMB5, CDC42BPB, LMNA, DKKL1, CEMIP2, CLIP4, MACF1, AOAH, KDM5C, DNAJB4, RHOF, PFN2, STX18, RAB7A, PLSCR3, ABTB2, HSPB8, GTF3C1, PLXNB2, MIDEAS, PPP2R5E,
MAFG, EIF4G3, ZNF185, PPME1, CST3, RNF103, ACBD4, S100A11, VPS9D1, H2AC6, TMEM131, PARP12, CAVIN2, MARK4, SEMA3G, RNF25, OFD1, PMAIP1, ATP1B1, H2AC19, KEAP1, GAK, PIGG, CXCL13, CDIPT,
HSD17B10, PRKCD, HIF1A, GABARAP, BTG2, PALLD, BAAT, KIAA0319L, PIP5K1C, MAP7D1, FBRS, ORAI3, PRH1, ZFAND5, ABCC3, TBX3, MTARC2, BAMBI, CDC50A, MLYCD, MOSPD1, DOK4, KCTD17, ARAP1, POMGNT1,
JUP, HTRA2, ACTR1A, TMEM115, MAP1LC3B, PSMD14, GMIP, GLRX, MXD4, AKR1C1, NBR1, CYP11B2, DCBLD2, ARID5A, TNFRSF10B, ARSA, ANKRA2, SOCS2, PITPNM1, KIZ, NPTN, CAB39, USB1, PSMD2, POLL,
GP1BA, ZBTB20, SLC2A1, HLA-DMB, AKR1C3, ACVR1, NFE2L1, LGALS3BP, AOX1, PRB3, SH3BP4, F5, NECAP2, AMZ2, NECTIN2, SLC75A1, PERP, RIOK3, CLEC16A, MYL12B, HIF1AN, TRIAP1, PPP1R13L, PPP2R2D, TBK1,
PAOX, TMEM9B, SUN2, PRDX1, CLIP1, MAP4K3, KDM6B, BCL2L1, ID1, SLC67A1, MUL1, SOX9, PIWIL2, ABCC1, ATG4A, PDGFC, TMEM134, VAMP8, ZDHHC18, CLBA1, MMADHC, ZMPSTE24, MBNL2, BAZ2B, GBP2,
EGLN2, WASHC3, RAB1A, ABCG1, SLC10A3, SYNRG, LTBP3, BLVRA, SEMA6C, CAMTA2, ATF3, PDCD6IP, ARHGAP12, GCNT3, GNA11, ARHGEF3, NPPA, SLC12A4, TMEM59, UBA1, DHRS7, USP33, MINK1, GRN, SURF2,
SFTPA2, STXBP2, GADD45A, CPT1B, MINDY1, KLC3, ZFHX3, COL17A1, NIT1, CD151, PPM1D, ETFB, PVR, GPBP1L1, YPEL5, CTSB, MXRA7, IL18, ATG9A, APOBEC3C, RRAGC, CLCNKA, ATP6AP1, TESK1, GPN2,
RWDD2B, ADGRG1, NMT1, PLEKHB2, LAMC2, TLR4, CDR2L, RABEP2, NCF2, SLC35F6, DYNC1I2, CABYR, PLEK2, TCF15, IL11, GDI1, CSK, VPS54, PHF1, PRKAR1A, LSP1, SMAD3, CLDN4, SMARCA1, ANXA3,
STK17A, WDR1, ZNF219, TBC1D8, DLX5, SLC31A2, INO80B, MAP2K3, ITFG1, BBS1, B4GALT2, TRADD, HSD17B14, TVP23B, DYRK3, TOB1, PRCP, DKK1, ADGRD2, TBC1D22A, ELL2, FOXO1, WDR44, JAK1, TLN1,
HDAC7

Decreased expression (615):
MCM3, RPS4Y1, MCM6, EZH2, KIF15, KIF20A, PGM1, KIF4A, NUP85, UBE2C, LBR, CDT1, NLRP4, CCNA2, ELOVL6, BIRC5, AURKB, SPC25, STMN1, PLK1, CDC20, OIP5, DIPK1A, HMGB2, CCNB2,
RFC4, LSM6, MAD2L1, GINS1, MCM4, PSRC1, CENPE, MCM7, ARHGAP11A, CDC45, HMGCS1, PROM1, DSCC1, TRMT5, ENOPH1, MCM5, TMEM97, LMNB1, GGCT, CDC6, SPAG5, GINS2, NUSAP1, ERCC6L, VRK1,
CDK1, MIS18A, FEN1, EXO1, MCM10, WDR76, FBL, PUF60, NDC80, HMGN2, CDC25C, TOP2A, DEPDC1, FBXO5, PRC1, DLGAP5, CENPQ, UBR7, FIRRM, ASPM, HMMR, NCAPG2, MYBL2, MSH2, NEIL3,
PLK4, TK1, BUB1B, ZNF16, WDHD1, NEK2, TRIP13, DHFR, HJURP, CCNB1, PIMREG, USP1, SHMT2, TPX2, L1TD1, PPIH, E2F8, ALDOC, RFC3, CDK2, ASF1B, CDC7, NT5DC2, KIF11, NUP205,
FANCI, TMA16, PSIP1, HAT1, TAF4B, TOPBP1, LOC124907782, RPUSD2, TF, MANEA, FOXM1, RRM2, CCNF, SKA1, CEBPA, NASP, NUDT1, HEATR1, SNRPA, ZWINT, CRIPTO3, TEDC2, CDCA3, PAXIP1, NCAPD2,
CENPA, NUP155, MSH6, SNRPA1, RFC2, CSE1L, FDFT1, CDC23, HMGCR, NCAPH, TMPO, BRCA1, PBK, PLIN2, TMEM267, UXT, CHAF1A, LSM5, KIFC1, BUB1, RPA3, KIF18A, ITGB3BP, KIF22, PARPBP,
E2F1, CENPI, HERPUD1, HADH, DHX35, TIPIN, PECR, C2CD5, RAD51AP1, DTL, BORA, DUT, NCAM2, HMGA2, MTRR, ATAD2, COX16, PSMD10, PSMG1, TCERG1, YTHDF1, H2AZ2, VAV3, AUNIP, DSN1,
KIF18B, NOL9, MNS1, MKI67, SMC3, SULT1E1, DBF4, CFAP20, FANCC, MAK16, SUV39H1, H2AZ1, PRIM1, SELENBP1, GALP, THNSL1, RANBP1, IFITM1, HEY2, CENPS-CORT, SEPHS1, MTERF3, TEAD4, PDSS1, NDC1,
CASP8AP2, CDH11, ZNF107, SSR3, BRIX1, NANOG, HAS2, IFITM2, KIF14, PMP2, PUS1, TDP1, MIS18BP1, NUP54, CNTNAP2, NCAPD3, TAF5, GNL3, DPPA4, POLD1, CCT8, RFXAP, PLP1, CHRNA5, FANCG,
SUV39H2, THEM6, POLK, HPRT1, HELLS, FAR2, SLC44A1, SRD5A3, RAD51, ATAD5, CER1, ANAPC1, PTGES3, BARD1, SF3A3, H2AX, CHAF1B, USP39, SIDT1, IFITM3, GINS3, ADD3, HMGN1, POLE2, NID2,
GDPD5, GPR19, NFYB, THY1, FOXN2, RAD54B, MCMBP, COL3A1, KIF23, ZBTB14, PRPF6, EPCIP, B4GALT6, MDM4, SCN1A, GPAA1, MPHOSPH9, TAF9B, LIN28A, KNTC1, SARS2, PHOSPHO2-KLHL23, RRM1, CEP57, CERS1,
IPO5, ZIC3, NUDT21, CXCL5, TOMM22, SLCO4C1, GPHN, CBX5, CDK7, POLE, CEBPZ, RAPGEF5, PAICS, DONSON, RGS7, CENPU, EHHADH, LYPLA1-TCEA1, UCHL5, TTK, NREP, IL17RB, POLD2, ADGRG2, XYLT1,
UNG, KCNA3, DNMT3L, E2F5, ITM2C, NSMCE4A, VASH2, HSPA14, TP53, DCT, SPINT4, DPP6, PEX11A, TFRC, CAMTA1, BLMH, PCMTD2, PYCR1, VCAM1, DCK, TYRP1, EIF3K, PRKCB, DDX11, NLGN4Y,
CLN6, RUBCNL, ANAPC15, FUT4, CDC25A, THG1L, CD53, BHMT, MYO10, NUP93, RCAN3, FABP7, PPWD1, ANP32B, UBE2V2, HSPA9, AGPAT5, MYEF2, SSRP1, AQP4, SOAT2, IFNAR2, NOX1, FRAT2, PDE4B,
ASS1, CXADR, ATP11B, RNFT2, ADGRL1, AZIN1, ANP32A, ABCE1, EXOSC8, NAE1, ADH5, CENPF, ZNF696, GAS2, RARRES1, NUCB2, URB2, AGAP1, NCKIPSD, EPYC, NUDT15, CXCL6, MRPL16, GDPD2, SATB2,
SLC25A32, U2SURP, RBL1, GFOD1, EIF2S2, PEX5L, POLR1F, ZNF7, SIVA1, IDI1, EBAG9, PLEKHS1, APOH, ALG6, NUS1, HOXB9, NUCKS1, QSER1, LIAS, ACSBG1, XPO7, MMP13, SRD5A1, CHL1, DOK5,
POU4F2, HNRNPAB, MRPS27, CXCL3, POLA2, TOMM20, RFWD3, ZNF623, NIF3L1, MRPL11, GMEB2, GAP43, SPCS3, CEP192, MMP15, KBTBD11, CFHR2, PYCR3, THOC1, TROAP, HMGN5, HSPA13, DNMT3B, SRSF3, RPIA,
EIF3E, CBX3, GATM, RAD21, CHEK2, OXCT1, ST3GAL6, CA14, SQLE, ZNF587B, LIN9, MYC, CETN3, NKX3-2, WBP11, ANP32E, OSGIN2, SKI, FZD7, EXOSC9, PGAP2, ABCB7, SNRPD2, ZNF302, HPR,
CHI3L1, AGO2, RBM3, CDCA4, ATP10B, FBF1, ZNF552, TRDMT1, QARS1, TCP1, KLF13, NTAQ1, SSX2IP, HNRNPD, TARDBP, FFAR2, MATR3, POLR1G, HMGB1, SDF2L1, GPLD1, STIL, PSAT1, RAB26, BBOX1,
LPAR4, ZNF286A, THAP9, MELK, SEPTIN7, ZBTB35, SLC2A4RG, ZNF83, UBA2, HACD3, CLEC11A, MLANA, MLEC, GABRA3, MAGOHB, PTTG1, ADH6, AMPH, CALB1, SNRPB2, SNRPE, LSAMP, POMK, CTNND2, ELP4,
LIME1, SERPINB9, FAF1, POLR3G, DTYMK, RACGAP1, IL2, RBM12, ABI3BP, NRF1, SLC9A8, MAP3K4, RAD54L, SNRPF, DTWD1, STK17B, TMEM243, MAGEB4, POLR1A, GGH, PDIA6, RAB15, PHGDH, SRP72, MCTP2,
COL1A2, SEMA5A, COQ7, AKR1D1, JRK, IMPDH2, TMEM183A, RHOH, VAPB, GYG2, SUZ12, ADAMTS3, MAGED4B, RIT2, TMED10, PLEKHA2, GPR37, CHEK1, MYB, MSMO1, EDAR, PFAS, EPB41L2, PIGN, NUP62,
SFXN1, ZNF675, ZNF273, SEC14L5, MAPKAPK5, TEX30, SIPA1L1, PCLAF, FMO3, SPRY4, GRHL2, CENPN, FGF1, NUP107, MAN1C1, ZNF22, SNTG1, LGI1, CDK4, CLMN, POU5F1, ZNF239, COL5A3, GID8, HNRNPDL,
CSTF1, FANCA, CD5L, LSM2, RPH3A, CYP2F1, CALM1, SERHL2, DKK2, SP4, TRMT2B, CFHR5, MTF2, CEP83, IL7, CPB2, ZKSCAN8, ENOX1, CDH6, TAF1A, CYB5R5, RLIG1, EMC2, FKTN, NDUFAF7,
COL9A1, NUDT3, COPZ1, CBLN1, RTN3, TMEM254, ZNF215, ZMYM1, APLNR, GPA33, PCF11, URI1, GUSB, APOA2, DEFB126

Gene set: CRCGN015_HEPG2_48H:P24
dibenzo[a,h]pyrene 11.16 um perturbation at 48 h in HEPG2 (Carcinogenome)
